# CPC003 PC3 24H-lasalocid sodium salt-10.0

Organism: Homo sapiens
Source: Enrichr library LINCS L1000 Chem Pert
Set type: genes differentially expressed after treatment with a drug or compound
Resource: https://clue.io/

Up-regulated or higher (80):
CYP2R1 ZC3H7B GCFC2 AKR1C2 TMEM230 APMAP CTRB2 SRC FLJ42627 CDC14B DNMT3L SMC1A ATXN10 HLA-DRA NR0B1 NR0B2 PLXNB1 SQLE TRAPPC3 SRGN PLVAP SNCA ERC2 PPP2R5D ADCY2
CA12 ENPP1 PPP1R14B GUCY1B2 CCL25 RNASEH2A CDKN2A VWA7 SERPINB3 SLC29A1 PODXL NOTCH1 ERBIN PLS3 RIMS2 DLGAP4 SPPL2B C5 SLC38A7 PLCE1 SRPK3 CCP110 CCR9 SERPINB13 JPT2
SPN ARHGAP28 CDH3 FSCN1 PDLIM1 PYY ERAL1 POLR3F COLGALT2 ARID1A CA5BP1 ATP2C1 ADH5 ERLIN1 SLC38A6 COL1A1 VEGFA POLE2 KLHDC2 MPIG6B PRX MNAT1 HUS1 NQO2 NAXD
EDA PAX4 CHEK1 POP5 CACNA1D

Down-regulated or lower (33):
- ACOT7 (acyl-CoA thioesterase 7)
- ADGRB3 (adhesion G protein-coupled receptor B3)
- AKR1C1 (aldo-keto reductase family 1 member C1)
- ANK1 (ankyrin 1)
- ANXA11 (annexin A11)
- ARHGAP25 (Rho GTPase activating protein 25)
- ASB1 (ankyrin repeat and SOCS box containing 1)
- ATP9A (ATPase phospholipid transporting 9A)
- ATXN2 (ataxin 2)
- AURKA (aurora kinase A)
- BABAM2 (BRISC and BRCA1 A complex member 2)
- BCAR3 (BCAR3 adaptor protein, NSP family member)
- BSPRY (B-box and SPRY domain containing)
- CACNA1I (calcium voltage-gated channel subunit alpha1 I)
- CACNB1 (calcium voltage-gated channel auxiliary subunit beta 1)
- CAPRIN1 (cell cycle associated protein 1)
- CCDC33 (coiled-coil domain containing 33)
- DPF2 (double PHD fingers 2)
- EED (embryonic ectoderm development)
- GATA3 (GATA binding protein 3)
- GFI1B (growth factor independent 1B transcriptional repressor)
- GNA14 (G protein subunit alpha 14)
- HFE (homeostatic iron regulator)
- IL12A (interleukin 12A)
- KIFBP (kinesin family binding protein)
- NRSN2 (neurensin 2)
- OXCT1 (3-oxoacid CoA-transferase 1)
- PDE4DIP (phosphodiesterase 4D interacting protein)
- PHC1 (polyhomeotic homolog 1)
- POLG2 (DNA polymerase gamma 2, accessory subunit)
- TRIB1 (tribbles pseudokinase 1)
- ZSCAN18 (zinc finger and SCAN domain containing 18)
- ZSCAN2 (zinc finger and SCAN domain containing 2)
